Gene set: OE-75-WF43_0.01uM
Species: Homo sapiens
Database: Harmonizome dataset NIBR DRUG-seq U2OS MoA Box Gene Expression Profiles
Description: Dose=0.01uM, 8-(2-(3,5-Dimethylpiperazin-1-yl)-4- targeting EED (Novartis, 139346228)
Link: https://pubchem.ncbi.nlm.nih.gov/compound/139346228
Set type: drug perturbation
Association: gene-drug perturbation associations by differential expression of gene following drug perturbation
Measurement: gene expression by RNA-seq

Decreased expression (1):
LCOR
